# Cell-essential genes in Ki-JK

Organism: Homo sapiens
Source: BioGRID ORCS
Library: Avana (CRISPRn, knockout, Cas9)
Format: Pool, negative selection
Genes scored: 17670
Analysis: CERES
Hit criterion: Score.2 (FDR) < 0.05
Study: Meyers RM (2017), PMID 29083409

To identify gene hits at an FDR < 0.05, ORCS estimated FDRs for the CERES Avana dataset using customized gold-standard positive and negative sets of genes. The custom positive set included genes essential in at least 90% of cell lines in both the CERES Avana dataset (PMID:29083409) and the 10 lines included in Bertomeu et al. (PMID:29038160). The custom negative set included genes essential in zero cell lines from one of the two datasets and in <=10% of the other dataset.

Hits (1919):
RAN, EIF2S1, PSMB3, PSMD7, PSMA6, POLR2L, TBC1D3C, TXNL4A, RPL23, MYC, PSMA3, PSMA1, SS18L2, MASTL, LSM2, WDR82, WDR43, EEF2, WEE1, RPL37, DDB1, PSMD14, KPNB1, KIF11, CDCA8,
RPS20, SNRPD1, SNRNP200, PRPF19, ATP6V0C, RPL4, VPS25, BUB3, CDC123, RPS29, TSR1, DDX49, PAFAH1B1, SARS1, POLR2D, SNRPF, VCP, DBR1, ATP6V1B2, MMS22L, LUC7L3, RUVBL1, RPL9, RRM1, WDR18,
GINS2, INTS9, MAK16, DTYMK, UTP15, DONSON, CHAF1B, CDC45, SNW1, FARSB, RRM2, YARS1, RPL27, RPL12, NIP7, LRR1, SF3A1, DHX37, PSMD3, PRPF8, SF3B3, NEDD1, RACK1, UTP4, ESPL1,
SNRPB, SF3B5, CLTC, YRDC, CKAP5, ARL2, AURKB, RPA1, ZMAT2, NCBP2, PPWD1, CDK1, TRMT112, MED11, CDC16, RPL18, CLNS1A, POLR2J, AARS1, POLR2E, PSMC3, SRSF2, NARS1, TPX2, POLR1C,
ETF1, RPS11, POLR2B, EIF3I, UBTF, PCNA, XPO1, AIRIM, DTL, ATP6V1F, PLK1, TINF2, PDRG1, COPB1, RPS13, UBE2M, INTS11, RPS15A, RPL13, RBM22, RUVBL2, TBC1D3H, XAB2, SMU1, SUPT6H,
CHMP6, SF3B4, CCT4, LTO1, CDC27, CDK7, RPL7, WBP11, PSMD6, DDX56, TCP1, COPS5, POLR2I, PDCD2, COPA, RPS8, CARS1, EIF3A, TOP2A, BIRC5, RSL24D1, DYNLRB1, ANAPC11, TAF1C, PSMA5,
PSMD13, KARS1, PSMA2, DNAJC9, DNAJC17, CCT3, TRAPPC3, RCC1, EXOSC6, PUF60, DNM2, DDX55, ATP6V0B, CIAO3, DYNC1I2, RPL8, POLR3A, FAU, NCAPG, TRAPPC4, SPC24, PHF5A, SAP30BP, POP5, POLR2A,
ECT2, RFC3, NCBP1, COPB2, NELFB, BRF2, U2AF1, PWP2, RPS6, CDC23, PSMA7, INCENP, NFS1, PRELID1, UTP20, SRSF3, NUDT21, PSMB4, SNRPA1, RNPC3, POLE, GPN2, COPS3, SBDS, PELP1,
ALG11, CENPW, SPOUT1, DHX8, GPN1, DDX54, SF1, DPAGT1, NEDD8, CPSF1, PMPCA, ORC6, SF3A2, SFPQ, PAK1IP1, RFC2, RPL11, ANKLE2, RPL24, CPSF4, EIF4A1, EXOSC8, RPS24, RPP21, HAUS1,
TTC27, PSMA4, RPLP0, CENPN, PSMD4, BUD31, WDR77, DDX10, NOC3L, TUBB, RPL19, SMC2, WDR12, TONSL, CRNKL1, PRIM1, LONP1, TUBGCP2, PRC1, NOL10, AFG2B, TARS1, PSMG4, PSMB2, SOD1,
POLR3K, PSMD11, POLR2C, EIF3CL, MED8, ATP6V1A, RPS3, SF3B2, RPS9, EIF5, SYS1, SRP54, DUT, HAUS5, RPS16, BUD23, RNGTT, WDR74, PPP2R1A, CTCF, NDC80, RPL31, ATP1A1, DHDDS, EXOSC4,
POLD3, LYRM4, FEN1, CDK9, EIF3G, PRPF38A, PRMT1, MIS18BP1, MIS18A, NOP58, HNRNPH1, TAMM41, COPG1, WDR75, RRP12, NOP2, TIMELESS, POLR1A, SNRNP25, RPAIN, HSPA9, TUBG1, RPL14, TXN, USP36,
HNRNPK, SNAPC5, POLR3H, ARCN1, NUF2, RRS1, CNOT3, TRAPPC1, SRSF7, SAE1, GEMIN5, TBL3, XRCC6, RPL27A, RPLP2, FOXD4, TUBGCP5, CHEK1, MED30, CDAN1, MCM5, PCBP1, CWC22, IMP4, SNRNP35,
KIF18A, CENPK, RPS19, CLP1, POLE2, SEC13, ANAPC2, SRSF1, NPLOC4, TRNT1, RACGAP1, YARS2, NRDE2, NOP10, PSMC6, METTL16, PRPF6, ATP2A2, PHF12, RSL1D1, SDE2, MVK, GTF2B, UBL5, MCM2,
ISCU, DYNC1H1, CDC5L, NUP43, RPS25, MTBP, TIMM10, SEPHS2, TUT1, GTPBP4, RPS27A, PABPC1, NSF, PKMYT1, KIF23, GINS1, RAD9A, DDX47, SRBD1, SLU7, WNK1, EIF4A3, EIF1AD, PRPF31, SSRP1,
U2AF2, YKT6, RPP40, TFRC, PRPF38B, NIFK, PSMC5, YJU2, URB1, CFLAR, RPL5, WDR1, TMED7, DDX42, POLD1, PSMD1, COG3, HARS1, ADSL, OSGEP, CIAO1, RPL10A, CIAPIN1, BRIX1, CDC20,
BMS1, RMP64, EIF3E, HSPE1, PCBP2, RABGGTB, ATP6V1G1, CPSF3, TRRAP, NAA15, RPS28, COPS4, PDCD11, NXF1, GTF2A2, POLR2G, NOL9, PFDN2, SAP18, RPS14, WDR55, RPL7A, DCTN5, RPL23A, MTREX,
ESF1, PPP1R10, SF3B1, LSM7, GNL2, SNRNP70, CPSF2, LSM8, GUK1, PRELID3B, NUP85, ELOB, IMP3, ERH, SNRPE, SUPT5H, TICRR, INTS4, CIAO2B, PPP4C, RPA3, TBCA, MED4, CCT8, ALDOA,
ACTL6A, FBL, DHX15, DSN1, RPS3A, SNRPD2, RPP14, RBM25, EIF2B2, SLC7A6OS, HNRNPC, NMD3, SCFD1, ACTR2, CDT1, DAD1, SNU13, XRN2, INTS14, RPP30, CFAP298, DMAP1, ALG2, CCT2, ADRM1,
HNRNPU, NUP93, EIF3B, BYSL, ELP6, RABGGTA, PFN1, SMG1, CHMP2A, UBE2I, SRSF11, SHQ1, NSA2, AURKA, CACTIN, AQR, NACA, MNAT1, PES1, EBNA1BP2, MDN1, PPP2CA, RHOA, PMF1, SART3,
RPS23, HDAC3, SRP14, RBBP8, COPZ1, TAF6, SMARCB1, SSU72, ANAPC4, TOMM22, RPS17, DHX33, QARS1, ZNF830, SNRNP27, KRR1, ERCC2, PRMT5, PPP1R12A, RBBP6, PHB2, XPO5, RAD21, TANGO6, POLR1B,
RPL18A, ELP5, TRAPPC8, UPF1, SMC3, GRB2, CCNA2, CHD4, H3C15, VARS1, RPL32, CDC7, NOP16, MED17, FIP1L1, ELP3, TBCC, EIF3M, CTPS1, WDR7, RPL37A, MTOR, CUL2, CENATAC, DDX41,
HINFP, IARS1, UBE2D3, POLR3B, TMA16, HEATR1, RAE1, NMT1, MARS1, ZPR1, SRRM1, SNAPC1, NAPG, TRAIP, MRTO4, MOCS3, BUB1B, SPC25, PFDN6, NLE1, MAD2L2, RPL26, MFAP1, NOTCH2NLA, IPO13,
TBCB, ABCE1, PSMG2, MCM7, FCF1, NOP56, NUP205, EIF3D, GAPDH, NAPA, CSNK2B, SEM1, WDR3, GGPS1, ATP1B3, CAPZB, SF3A3, EIF2B3, NBAS, RPS15, RNF4, SMG6, UROD, CSTF3, DDX23,
EWSR1, NOC4L, AFG3L2, RPL3, EFTUD2, ILF3, COPS6, NAA50, TIMM13, UFD1, TAF7, HYOU1, VPS41, SCAP, ECD, RPL38, DARS1, INTS3, POLR1H, PKM, DDX51, RRN3, MED9, RPS18, NCAPH,
GTF2E1, MPHOSPH10, RBM39, MCM6, GPS1, SON, CDK6, CDC42, RRP1, INTS1, RPL17, RPL35, PPIL4, NUP133, SUMO2, NCAPD3, VHL, CYCS, KRI1, PGS1, SEC61A1, SMC4, ARMC7, NOP9, COPS8,
HMGCS1, RBM8A, PMPCB, SNRPG, IRF4, SNAP23, SEH1L, ZNF492, SBNO1, PSMD2, TSPYL5, PHB1, EXOSC5, POLR1E, POLR3F, ZNHIT2, PCF11, CTR9, ARIH1, DCTN6, RBBP5, TAF5, PLK4, COPS2, RPAP1,
RPF1, SNAPC3, FTSJ3, CNIH4, RPL6, WDHD1, WDR5, CTNNBL1, UMPS, CDC37, GMPS, GOSR2, PCID2, CEBPZ, POLR2K, TRPM7, NOB1, CDC40, ISY1, DDX11, LETM1, CSTF1, PAICS, CCNK, KIN,
CTDP1, PPAN, FNTB, SUPT16H, TRIAP1, HSPA5, PAM16, ACTR1A, TPI1, WARS1, AHCY, GSPT1, THOC7, NUTF2, VPS33A, NOP14, CSE1L, UPF2, PPIL1, PI4KA, TBCD, TRAPPC11, RANGAP1, RNMT, SMG5,
UQCRH, SPCS3, RBM19, TSEN54, RPF2, BRD4, COPE, RPS12, SART1, UBA2, CCND3, MARS2, BRD2, H2BC4, ANAPC5, PSMC2, CMTR1, CNOT1, GPN3, CDC73, C9orf78, VPS18, METAP2, RBM17, GET1,
ZBTB11, ZCRB1, GET3, GMPPB, MYH9, KRAS, THOC1, RPN1, GINS3, TNPO3, NELFA, PTPN1, TERF2, DDX24, EEF1A1, WDR73, ZMAT5, MCM3AP, IPO11, UNC50, USP7, TOP1, RPL36, IK, SYMPK,
EP300, SH3GL1, H2BC11, EXOSC2, TSG101, TUBGCP4, ESS2, TRAPPC5, SASS6, EIF6, PPA1, OR4F4, RBM28, MBNL1, IARS2, RPS7, AP2M1, TTF2, MED1, RPSA, MIS12, MRPS11, EFL1, NAE1, USP5,
NMNAT1, SENP6, FMC1-LUC7L2, IFITM2, EIF4B, PGD, CHCHD4, DPH3, SCD, HGS, CFL1, NHLRC2, ELP1, MYB, GARS1, RAD51, IPO9, TOP3A, RMI1, GTF2H4, AGAP6, LSM4, UTP3, CHMP5, STRAP,
HSPD1, VPS51, STX5, SUGP1, MED6, ANAPC15, SDHA, MRPL57, PSMD12, SNRPC, NUP88, SLC4A7, VPS13D, CMPK1, PPP1R2, TOMM40, RFC5, URM1, RTTN, SKP1, CCT6A, MAD2L1, TTK, NRF1, IFITM3,
OIP5, ACTR6, DIS3, CRCP, POLR1F, AHCTF1, RGPD6, MED18, SMG7, SMNDC1, LSM6, PSMC1, PIK3C3, WDR24, RTCB, PSMB1, EIF5A, SKA3, BRAT1, NRBP1, UBR4, H2BC14, POLR2F, INTS5, SLC7A1,
KTI12, GOLGA8K, ROMO1, PSMG3, ATP6V1E1, ALG1, CAD, RBM14, MAU2, PLRG1, NCAPH2, RPAP2, DDX27, HNRNPM, CHMP4B, NUS1, MRPL12, BANF1, MRPL21, MCM4, ZNF559, KAT8, RPS5, DDX6, RBBP4,
NOL6, PPP6C, PDAP1, EXOSC7, DHODH, CRLS1, SNAPC2, HNRNPL, SNRPD3, SDAD1, GINS4, THOC3, DDX18, ANKRD20A2P, TEDC1, TMED2, CCDC59, PWP1, EMC3, RPS21, NUBP1, KANSL3, NCAPG2, STX18, BOP1,
TACC3, AFG2A, HAUS3, TIPIN, SETD1A, SYF2, SOD2, TICAM2, ZC3H18, UTP23, TXNRD1, RPS2, ZNG1B, MED22, CYC1, MRPS21, HLA-C, ELAC2, SUPV3L1, MRPS23, EIF3H, SNF8, CCNH, BCLAF1, VPS28,
UBE2N, DCTN2, LSM5, SRP72, RUMY2, TTI1, VMA12, RPTOR, ZNF676, MYBL2, LARS1, PSMB6, RPL34, PGAM1, MYBBP1A, MDM2, AK6, ADSS2, CENPA, EIF2B1, PSMG1, GRPEL1, NVL, SNIP1, H2AZ1,
RBAK-RBAKDN, NOP53, RTF2, EXOSC10, INTS7, ATR, VMA22, EIF3F, HAUS4, H2BC13, EEF1G, IER3IP1, UQCRC2, CCT5, EMC7, CCDC86, MBTPS1, POLD2, HAUS6, ALG14, TIMM44, POLE3, UQCRB, USP8, MRGBP,
TRA2B, LSM3, CENPT, PYROXD1, SMARCE1, UBA52, SRP68, NSMCE3, MRPL10, MMS19, OTOP1, DNAAF10, GGTLC2, GTF3A, SLC39A7, CDC6, DICER1, SRFBP1, H2AC4, MTA2, CINP, MAT2A, PSMC4, EPRS1, UNC45A,
FXN, NUDT4, SKP2, KRTAP4-2, ATP6V1C1, NOL7, SDHB, INTS15, TOPBP1, DET1, METAP1, MRPL39, NUBP2, TAF2, SNRNP40, H2AC20, GBF1, UBA3, GOLGA6A, CS, PRPF4, RPP25L, SRSF10, PAF1, EXOSC1,
COX7C, MED19, ARGLU1, TARDBP, RPL7L1, YY1, TIMM23, GCN1, RAD17, PTPA, PDCD6, PTPN11, GTF2H2C, XRN1, MFN2, BATF3, UFM1, RNPS1, POTEG, DENR, MVD, BORA, YEATS4, EIF4E, GRWD1,
SKIC8, RPL36AL, NUP160, CDK11A, PRPF3, RPL15, PPARGC1B, GEMIN6, GNB1L, NHP2, PRPF40A, PABPN1, RPN2, TAF1D, ARPC4, STAT3, ZNF217, SEC61G, RIF1, KNTC1, HSD17B12, NAT10, SDHC, UTP18, ABCB10,
RPA2, COG1, RPL28, GTF2H1, USPL1, SERBP1, SRSF6, U2SURP, SGF29, ACLY, ARID2, AP2S1, BANP, XRCC5, JAZF1, TAF8, DDOST, RAD51D, RPLP1, CCDC174, PELO, ST20-MTHFS, GAK, SBNO2, MCMBP,
PTPN23, CHERP, PLA2G10, PSTK, ACTR10, SARNP, LTV1, CPOX, MRPL33, ZNF207, URI1, GPX4, RPE, VMP1, KIF20A, MRPL27, TAF10, SMARCA4, MRPL43, FARSA, HYPK, MAPRE1, RAB18, HAMP, PPIL2,
SNAPC4, FAM25G, KAT5, RBM48, ATP6V1D, NUDC, EP400, ELP2, NOPCHAP1, COX17, FAF2, H2BC6, POLRMT, SNUPN, KRABD5, WDR33, KEAP1, SACM1L, BUD13, IPPK, RIC1, CWF19L2, PPIH, PARS2, POP1,
SFSWAP, EXOSC9, RAB1A, ANKRD17, CD2BP2, MED28, CUL1, SPDYE1, EXOC3, DHFR, ALYREF, PPA2, THOC5, ZNF574, BRF1, CBFB, THAP11, ARFRP1, CENPH, EEF1B2, GTF2E2, MED7, ZNHIT3, CHAF1A, LSM11,
RPAP3, ZW10, PSMB7, COASY, POLR2H, MAGOH, SEPSECS, FDXR, PREB, PHAX, SDHD, SRPRA, IPO7, CLPB, PEDS1-UBE2V1, ELOC, ACTB, ZC3H8, DCLRE1B, CCNL1, LRRC37A3, TBC1D3B, PSMF1, AGO2, DLGAP5,
SURF6, AQP7, BNIP1, NSMCE2, NOC2L, WAC, RIOK1, GLRX3, H2AX, PDPK1, RTRAF, MRPS16, DDX5, FDPS, H2BC21, SPRTN, STAG1, ANKRD52, POT1, MCL1, PBRM1, MRPS12, CAND1, MCM3, CEP192,
DNAJA3, EIF4G2, RBMXL1, ZNF284, PFAS, ZRANB2, COG2, MRPL38, NSMCE1, SGO1, CPNE7, PNN, PAXBP1, NDOR1, THAP12, MST1, NOL12, NDUFS5, RFC4, DNAJC8, GSTT2B, CDC42SE1, ZNHIT6, SEC16A, PTCD3,
TARS2, ACIN1, EGLN1, MRPL45, RPL30, OR11H1, TUBA1B, INTS6, BCL2L1, H2BC15, GABPA, EMC1, RCOR1, ABCF1, RPS27, IKZF1, ACTR8, LCE1C, NDUFS2, GOLGA6L1, DHPS, EIF1, CDIPT, HJURP, PTMA,
ZNG1C, MRPL14, OR5K2, MZT1, DIMT1, JMJD6, SPATA31A6, PTPN2, CPSF6, SARS2, SLC25A3, SMN2, POLR3C, POP7, CEP131, NOL11, MRPL36, KLC2, TMEM258, CLSPN, GJA3, CHCHD1, CENPX, SIN3A, MEPCE,
NELFCD, ZFP36L1, CEP43, PYM1, SF3B6, PPP1R7, INTS13, NFYB, DCPS, SOS1, TUBA1C, DNAJC11, CCAR1, CNIH1, ATP5F1B, GNL3, VPS52, DOHH, POLA2, ZNF816-ZNF321P, MIOS, NPM1, EARS2, MRPL4, MTPAP,
TAF6L, PPP2R3C, CSNK1A1, TADA2B, DNM1L, MRPS24, SDC1, EPN3, PPIE, ANAPC1, MRPS7, 729574, EPC2, CNN2, POP4, UBC, KNL1, SPDL1, SLC38A2, TAF5L, GTF2A1, INS, YBX1, AKIRIN2, NCAPD2,
GLRX5, CYP2A13, CTU2, H3C13, PSMB5, SRCAP, ATIC, PPRC1, UROS, SCAF4, MRPS14, OGA, WDR25, YAE1, NKAPD1, CCNB1, TPR, PPP1CB, ELOA3BP, SEC63, DHX16, YTHDC1, MRPL41, RPS19BP1, AARS2,
ATP5MF, RTF1, EEFSEC, PPP1R8, H2AC12, LRPPRC, UTP6, ATP5F1D, ZCCHC9, FAM86B1, CADM4, ZNF335, PRDM10, CHORDC1, SDHAF2, NDUFS1, CENPE, NR2C2AP, MRPL55, MRPS6, PRPF39, NPB, PPP4R2, DDX20, RPL41,
PNPT1, WDR83OS, SRRT, NOLC1, INTS8, RAB7A, MED29, GALP, AGAP5, KANSL2, XRCC3, LCMT1, E2F3, TIMCC, CTDSPL2, NAA20, WDR70, HSCB, SCYL1, EEF2KMT, ZNF296, USP39, NPEPPS, FOXK1, MICOS10,
POLR3E, OR2T5, PNO1, BLM, OR7A17, ANKRD49, SPDYE2, WDR46, CYB5B, METTL14, GEMIN4, SLC7A5, UAP1, STUB1, ORC4, MRPS10, NFATC2IP, LAMTOR3, HMGB1, GGN, EAF1, VPS35, C19orf25, TLCD1, RPP38,
MED21, MRPS22, FLII, SP110, PSMD8, RCL1, MTRNR2L1, FBXO5, VEZT, CFAP20, MED26, HMGN2, KRTCAP2, MRPL18, USF2, DNAJB1, RRP15, NUCLEOLIN, NBPF3, MLST8, ZNF236, COPS9, POU5F1B, FPGS, CHD1,
EMC4, NDE1, SURF4, PSME1, UQCRC1, GOLGA6L6, NDC1, PDE4DIP, PPP1R11, SPAG5, NUP214, BTF3, PROCA1, ING3, SLC16A3, TFAM, RAD51C, IMPDH2, PPP2R2A, YJU2B, ARPC3, BRCA2, PPAT, INPP5K, RAC3,
DHX36, TOMM20, STON1-GTF2A1L, MDC1, TMX2, TELO2, UBAP1, KRTAP5-7, WDR48, GTF2H3, ALG1L1P, SRF, TAF1A, USP17L5, NFRKB, TXNL4B, BRCA1, DDX39B, REV3L, ATL2, TGS1, RHOQ, NUP98, ZWINT, RB1CC1,
LINC03124, ATP5F1C, SLC39A5, ORC1, TMEM167A, BUB1, BRD7, NOL8, URB2, TTC4, PACSIN2, BAP1, MYO1H, H2BC17, MRPL49, CACNB3, SRSF5, NDUFA11, YEATS2, MRPL16, PPP1R15B, ZNF468, UBE2C, SKA1, SMARCA5,
GON4L, RNF40, YME1L1, CYFIP1, TERF1, TIMM22, EIF3L, LSG1, MRPS25, CR1L, NPIPA5, FAM133B, RAB6A, TUBGCP3, TRMT5, SLF1, NAA25, TBL1XR1, CUL3, C1D, PEX11B, PHIP, H3-3A, NAF1, DDX1,
GART, LENG8, CHMP1A, TSEN2, KPNA6, NFKBIE, MTRNR2L8, RPL29, TSFM, DCTN3, NDUFS3, MRPS27, UTP11, ATF4, UBE2Q1, MAD2L1BP, EXOC5, MDM4, UBQLN4, MORF4L1, ANKRD11, POLQ, TUBGCP6, GTSE1, TADA1,
ANAPC13, TEX10, CITED2, GFER, GPHRA, TP53RK, SUPT4H1, BSG, LRRC37B, CNOT9, NPIPB5, VARS2, MRPS18B, NFYC, EGLN2, NDUFAB1, UTP25, MCRS1, EIF4G1, COA5, H4C15, DAP3, TCOF1, ENO1, MBTD1,
KIF20B, HUS1, FASTKD5, TWNK, SNRPA, SMARCD1, MRPL20, ISCA2, ILF2, CXXC1, EXOSC3, SMC6, NDUFB10, RPL13A, RARS1, PTPMT1, WASHC3, EIF3J, FOXL2, DDX19A, PAXIP1, ASPM, NUP54, PPIA, RBM42,
COG8, TLX1NB, NPAT, BARD1, UQCRFS1, ICE1, VAPA, BCAS2, SLC1A5, PNKP, ATP6V1H, BCL6, MARCHF5, TPRKB, CENPC, ZMIZ1, MRE11, ALG12, HERC2, TRPV3, ZBTB35, TPT1, EIF2B4, FAM32A, EAPP,
PRPF18, PPY, PARN, CEPT1, RARS2, SLC25A10, FAR1, DDX21, NUCB1, TIMM9, PFDN4, SRP19, ACD, ENSA, RARRES2, SLC35G6, EXOC7, CCNJ, ELL, NDUFB7, ZFP69B, INTS2, OGDH, NUMA1, SPTSSA,
EED, PHF23, H2AC18, FECH, DLST, TNNT2, GOLGA8N, SLC3A2, OR2T3, ACTR1B, GTF2F2, EMSY, ARGFX, CCDC137, TFDP1, MRPL15, PAGR1, NOMO3, SPRR2G, H2AC8, HAPLN2, PTBP1, ZNF506, HAX1, TFAP4,
ZNF24, HSF1, SEPHS1, CSDE1, UBXN4, DPY19L2, USP37, ZFC3H1, GOLGA6L10, PPME1, STRN, NF1, PLEKHN1, ORC5, FRG2, USE1, SPTLC1, GTF3C2, ARHGAP11A, GFPT1, TTC1, ABHD17A, TUBE1, API5, UBE2Q2P16,
KLHL11, KIF15, H3C11, CRIPTO, VPS37A, KDM8, AIP, MOG, ATP5F1E, ORC3, AHR, ENTREP3, SUPT20H, UBE2K, TOE1, ATRIP, COQ4, TRIP13, XRCC2, SEC14L1, PPP1CA, SP2, NDUFA2, ZNF273, GFM1,
RTEL1, PIAS1, TREML2, NUP35, METTL23, TEN1, TSLIG3B, RIOK2, MRPL53, NSD1, PRRC2A, SMC5, BDP1, VPS54, H3C8, DPM2, ZWILCH, SPCS2, KRTAP9-4, RMI2, UBE4B, COG6, MEX3A, ZNG1E, C17orf58,
EIF2B5, MRPL9, TVP23C, CTU1, SAMM50, CFDP1, LSM10, LPA, GAR1, FNTA, BAZ1A, COG4, HARS2, RRAGA, RAB4A, ABCD3, ZNF253, HMGCR, CHKA, TAF3, HSD11B1L, NDUFB6, SMG8, TEDC2, UBE2L3,
OR4F21, SNRNP48, DDX17, DDX50, H2BC26, DNAJA1, QRSL1, COX5A, NSMCE4A, SRRM2, TSEN34, ANP32E, ZCWPW2, BLTP2, NPIPA1, THOC6, MRPS30, RFT1, DDX52, SINHCAF, MRPS2, UFL1, NPM3, LRP8, TUBB8,
MRPS28, MRPL13, PDCD6IP, PEX2, ZNF442, PC, ANLN, ARF4, VPS45, EIF5AL1, NOS1AP, HTRA2, H2BC7, KRTAP21-1, CENPP, LARP1, MSTO1, DEXI, RPL17-C18orf32, RSRC2, NDUFAF8, UQCR10, GTF2IRD2, MRPS26, PI4KB,
DIDO1, MED27, CCDC106, CUL7, CHTOP, CDIN1, DNTTIP2, MED20, ADAT2, POLR1G, PALB2, TAF4, RNF5, ANKHD1-EIF4EBP3, PTPN7, SMUG1, RAD1, MON2, CIP2A

Cells: Ki-JK (T-lymphoma cell line)
Setup: Timecourse, 21 Days
Phenotype: cell proliferation
